# Genes Up-Regulated In Hippocampus Of Alzheimer Disease Patients PMID17052803

Organism: Homo sapiens
Source: Enrichr library HDSigDB Human 2021
Set type: gene signatures collected for Huntington's disease research
Resource: https://www.hdinhd.org/

Genes (16):
- HLA-DRB4 (major histocompatibility complex, class II, DR beta 4)
- HLA-DRB1 (major histocompatibility complex, class II, DR beta 1)
- OLR1 (oxidized low density lipoprotein receptor 1)
- HLA-DRA (major histocompatibility complex, class II, DR alpha)
- S100A4 (S100 calcium binding protein A4)
- BLNK (B cell linker)
- ANGPT2 (angiopoietin 2)
- HLA-DRB3 (major histocompatibility complex, class II, DR beta 3)
- CD37 (CD37 molecule)
- HLA-DOA (major histocompatibility complex, class II, DO alpha)
- HLA-DQB2 (major histocompatibility complex, class II, DQ beta 2)
- CD74 (CD74 molecule)
- HLA-DQB1 (major histocompatibility complex, class II, DQ beta 1)
- BMP2K (BMP2 inducible kinase)
- HLA-DRB5 (major histocompatibility complex, class II, DR beta 5)
- MAP4K2 (mitogen-activated protein kinase kinase kinase kinase 2)

Study: PMID:17052803
